Gene list: CPC006 A375 24H-ku-0063794-10.0
Species: Homo sapiens
Database: Enrichr library LINCS L1000 Chem Pert
Set type: genes differentially expressed after treatment with a drug or compound
Resource: https://clue.io/

Up-regulated or higher (69):
ABCC5, ACAA2, ADAM11, ADARB2, AFF1, ALG12, ANXA2P1, ANXA2P2, ARHGEF17, ASTN2, B9D2, BCL2L10, CASP6, CAV2, CCDC68, CCNH, CD52, CDC14A, CHAC1, CLIP1, CNTN2, COPZ1, DAPK1, DCAF6, DKK3,
DNM1L, DST, DTNA, DTX2, EPOR, ERO1B, EXD3, FERMT2, FOXN3, GABBR2, GGCX, GREM2, GZMK, H2BC8, HAUS6, HAVCR1, HRH1, ID2, IFNW1, IL22RA1, JPT2, KCND2, KCNK5, MAP4, MAT2A,
MLEC, MLLT11, MPC2, MTCL1, NR4A3, NRG1, NSUN5, PGGT1B, PPFIBP2, PPP2R5D, PRG4, PTPRC, RFC5, RTL8C, SHB, TCF12, TCP11L1, YIPF1, YME1L1

Down-regulated or lower (143):
ABLIM1, ACOT13, ACTB, ACTR5, ADCK2, ADCY1, ADH5, ADRB3, ALDH1B1, ALDOB, ALOX12, ALOX12B, ANKLE2, ANO10, ANXA11, APAF1, ARFIP1, ARHGAP26, ARIH2, ARL1, ARMC8, ASB1, ATF7IP, ATP6V1D, B3GALT2,
BCL6, BTC, BTD, BUB1, CA12, CACNA1I, CACNA2D1, CADM4, CASK, CASKIN2, CD47, CD84, CD86, CD8B, CDC14A, CDH15, CDKL5, CENPA, CES3, CETP, CIC, CILP, CNIH1, CNOT4, COL4A6,
COL5A1, CYP2D6, DBN1, DDR1, DEGS1, DFFB, DIAPH1, DNAJC1, DOK4, DSCC1, DUSP3, DUSP4, EED, EGFR, EIF4G1, ELF5, ELMO1, ERAP1, ERG28, ETS2, EXOC2, FAM184A, FAM215A, FBN2, FGF18,
FKBP14, FKBP15, FLJ11292, FOLH1, FRS3, FUBP1, FXYD3, GABPB1, GAPDH, GARNL3, GFI1B, GGTLC2, GHR, GMIP, GMNN, GNB3, GNPDA1, GOSR2, GPLD1, GPR25, GPX7, GRAMD1C, GRID2, GRK3, GRN,
GTF2A1, GTPBP4, GUCA2B, GUCY1A2, H2AZ2, HAMP, HCG4B, HNRNPC, HROB, HSPH1, INSIG1, ITIH3, JMJD6, JMJD7, JUN, KIFBP, LAGE3, LAMA3, MAPK13, MELK, MRM2, NENF, NOP14-AS1, NTRK2, OXCT1,
PRUNE1, PSME2, PTK2, PTPRC, RETREG2, REX1BD, RNMT, RPN1, SACK1E, SDHB, SHC1, SNCA, SPR, STAT5B, TIMM17B, TIMM9, WASF3, ZC2HC1C
